LJP008 HEPG2 24H-methylstat-10
Homo sapiens, Enrichr library LINCS L1000 Chem Pert

Set type: genes differentially expressed after treatment with a drug or compound
Resource: https://clue.io/

Up-regulated or higher (93):
- FAM117A (family with sequence similarity 117 member A)
- AKR1C1 (aldo-keto reductase family 1 member C1)
- S100P (S100 calcium binding protein P)
- SLC3A2 (solute carrier family 3 member 2)
- F2RL1 (F2R like trypsin receptor 1)
- TXNRD1 (thioredoxin reductase 1)
- PFN2 (profilin 2)
- PFKP (phosphofructokinase, platelet)
- TSKU (tsukushi, small leucine rich proteoglycan)
- TSPAN8 (tetraspanin 8)
- WT1 (WT1 transcription factor)
- ZNF91 (zinc finger protein 91)
- ATF4 (activating transcription factor 4)
- ZFP36L2 (ZFP36 like 2 zinc finger CCCH-type)
- CYP1B1 (cytochrome P450 family 1 subfamily B member 1)
- TFF1 (trefoil factor 1)
- SLC7A11 (solute carrier family 7 member 11)
- MXI1 (MAX interactor 1, dimerization protein)
- SARS1 (seryl-tRNA synthetase 1)
- CD9 (CD9 molecule)
- NEU1 (neuraminidase 1)
- CDKN1A (cyclin dependent kinase inhibitor 1A)
- GREM1 (gremlin 1, DAN family BMP antagonist)
- PKD1P1 (polycystin 1, transient receptor potential channel interacting pseudogene 1)
- TNIP1 (TNFAIP3 interacting protein 1)
- TALDO1 (transaldolase 1)
- LRP10 (LDL receptor related protein 10)
- GSDME (gasdermin E)
- CELF2 (CUGBP Elav-like family member 2)
- CTSL (cathepsin L)
- SQSTM1 (sequestosome 1)
- AMDHD2 (amidohydrolase domain containing 2)
- CTSB (cathepsin B)
- ITGA5 (integrin subunit alpha 5)
- VLDLR (very low density lipoprotein receptor)
- PDGFA (platelet derived growth factor subunit A)
- MTHFD2 (methylenetetrahydrofolate dehydrogenase (NADP+ dependent) 2, methenyltetrahydrofolate cyclohydrolase)
- GAS1 (growth arrest specific 1)
- LAMP1 (lysosome associated membrane protein 1)
- CCL5 (C-C motif chemokine ligand 5)
- RB1CC1 (RB1 inducible coiled-coil 1)
- AKR1C3 (aldo-keto reductase family 1 member C3)
- MICALL1 (MICAL like 1)
- FOXJ3 (forkhead box J3)
- RIOK3 (RIO kinase 3)
- ISG20 (interferon stimulated exonuclease gene 20)
- AKR1B10 (aldo-keto reductase family 1 member B10)
- FHL2 (four and a half LIM domains 2)
- MVP (major vault protein)
- MAP1B (microtubule associated protein 1B)
- LOX (lysyl oxidase)
- PLPP3 (phospholipid phosphatase 3)
- NPIPA1 (nuclear pore complex interacting protein family member A1)
- STC2 (stanniocalcin 2)
- CFD (complement factor D)
- LCN2 (lipocalin 2)
- SERPINE1 (serpin family E member 1)
- ARHGEF18 (Rho/Rac guanine nucleotide exchange factor 18)
- KYNU (kynureninase)
- MAP1LC3B (microtubule associated protein 1 light chain 3 beta)
- GPM6B (glycoprotein M6B)
- PNMA1 (PNMA family member 1)
- UCHL1 (ubiquitin C-terminal hydrolase L1)
- TPM2 (tropomyosin 2)
- FOSL1 (FOS like 1, AP-1 transcription factor subunit)
- MSMB (microseminoprotein beta)
- STXBP2 (syntaxin binding protein 2)
- NQO1 (NAD(P)H quinone dehydrogenase 1)
- BASP1 (brain abundant membrane attached signal protein 1)
- SLC7A1 (solute carrier family 7 member 1)
- BAG2 (BAG cochaperone 2)
- NIBAN1 (niban apoptosis regulator 1)
- FCMR (Fc mu receptor)
- RREB1 (ras responsive element binding protein 1)
- PRSS8 (serine protease 8)
- DDIT4 (DNA damage inducible transcript 4)
- VAT1 (vesicle amine transport 1)
- ALDOC (aldolase, fructose-bisphosphate C)
- ABHD4 (abhydrolase domain containing 4, N-acyl phospholipase B)
- SPINT1 (serine peptidase inhibitor, Kunitz type 1)
- AKR1C2 (aldo-keto reductase family 1 member C2)
- CERS6 (ceramide synthase 6)
- PSTPIP2 (proline-serine-threonine phosphatase interacting protein 2)
- DHRS2 (dehydrogenase/reductase 2)
- DES (desmin)
- TENT5A (terminal nucleotidyltransferase 5A)
- YBX3 (Y-box binding protein 3)
- SMAD3 (SMAD family member 3)
- HMOX1 (heme oxygenase 1)
- DUSP1 (dual specificity phosphatase 1)
- HOXB2 (homeobox B2)
- SRPX (sushi repeat containing protein X-linked)
- LGALS1 (galectin 1)

Down-regulated or lower (72):
ADI1, AGTR1, ALOX5, ARHGDIB, B3GNT1, BIRC5, C6, CCNA2, CD14, CD24, CDK1, CDKN2C, CEACAM6, CFH, CSNK1A1, CTSC, CXCL12, DCK, DCN, DLGAP5, EFEMP1, ELP1, ENPP2, GUCY1A1, H2AZ2,
H4C3, HMGA2, IGFBP7, KCTD12, KDELR2, LEPR, LGR5, LIMCH1, LSM6, LUM, MAD2L1, MAGEA3, MAL, MCAM, MET, MGP, MXRA5, NR2F2, PLEKHJ1, PLK1, POLE2, PPA2, PRKCH, PRODH, PSD3,
PSME1, PTGER4, PTMA, PXMP2, RELN, SERPINA1, SERPINA6, SHQ1, SKP2, SLIT2, SNRPG, SPP1, STMN1, TFDP1, TMPO, TMSB15A, TNFSF10, TOP2A, TSPAN13, TSPAN6, TYMS, UBE2C
